# Up-regulated Genes In R6/2 LNA-SCB Vs WT LNA-SCB Mice GSE85126

Organism: Mus musculus
Source: Enrichr library HDSigDB Mouse 2021
Set type: gene signatures collected for Huntington's disease research
Resource: https://www.hdinhd.org/

Genes (67):
- Acy3 (aminoacylase 3)
- Arhgef7 (Rho guanine nucleotide exchange factor)
- Asb16 (ankyrin repeat and SOCS box-containing 16)
- Asl (argininosuccinate lyase)
- Bean1 (brain expressed, associated with Nedd4, 1)
- Begain (brain-enriched guanylate kinase-associated)
- Camk2n2 (calcium/calmodulin-dependent protein kinase II inhibitor 2)
- Ccdc177 (coiled-coil domain containing 177)
- Chdh (choline dehydrogenase)
- Col9a2 (collagen, type IX, alpha 2)
- Copg1 (coatomer protein complex, subunit gamma 1)
- Dcx (doublecortin)
- Dleu7 (deleted in lymphocytic leukemia, 7)
- Drc2 (dynein regulatory complex subunit 2)
- Dusp23 (dual specificity phosphatase 23)
- Ece2 (endothelin converting enzyme 2)
- Epb41l4b (erythrocyte membrane protein band 4.1 like 4b)
- Gli1 (GLI-Kruppel family member GLI1)
- Gng3 (guanine nucleotide binding protein (G protein), gamma 3)
- Gprasp2 (G protein-coupled receptor associated sorting protein 2)
- Greb1 (gene regulated by estrogen in breast cancer protein)
- Greb1l (growth regulation by estrogen in breast cancer-like)
- Guf1 (GUF1 homolog, GTPase)
- Hook2 (hook microtubule tethering protein 2)
- Htr2c (5-hydroxytryptamine (serotonin) receptor 2C)
- Insyn2b (inhibitory synaptic factor family member 2B)
- Islr2 (immunoglobulin superfamily containing leucine-rich repeat 2)
- Klhl35 (kelch-like 35)
- Lrfn2 (leucine rich repeat and fibronectin type III domain containing 2)
- Lrrn3 (leucine rich repeat protein 3, neuronal)
- Ly6h (lymphocyte antigen 6 family member H)
- Macrod1 (mono-ADP ribosylhydrolase 1)
- Mri1 (methylthioribose-1-phosphate isomerase 1)
- Myl6b (myosin, light polypeptide 6B)
- Ncor1 (nuclear receptor co-repressor 1)
- Npb (neuropeptide B)
- Nr1d2 (nuclear receptor subfamily 1, group D, member 2)
- Ntng1 (netrin G1)
- Olfm3 (olfactomedin 3)
- Osbpl5 (oxysterol binding protein-like 5)
- Pcdh19 (protocadherin 19)
- Pcdh20 (protocadherin 20)
- Pdhb (pyruvate dehydrogenase (lipoamide) beta)
- Pou6f2 (POU domain, class 6, transcription factor 2)
- Ppl (periplakin)
- Rln1 (relaxin 1)
- Sema3a (sema domain, immunoglobulin domain (Ig), short basic domain, secreted, (semaphorin) 3A)
- Sfmbt2 (Scm-like with four mbt domains 2)
- Slc1a6 (solute carrier family 1 (high affinity aspartate/glutamate transporter), member 6)
- Slc34a3 (solute carrier family 34 (sodium phosphate), member 3)
- Slc45a3 (solute carrier family 45, member 3)
- Slit1 (slit guidance ligand 1)
- Smim24 (small integral membrane protein 24)
- Smoc1 (SPARC related modular calcium binding 1)
- Sobp (sine oculis binding protein)
- Stmn2 (stathmin-like 2)
- Tbkbp1 (TBK1 binding protein 1)
- Tcerg1 (transcription elongation regulator 1 (CA150))
- Tmem117 (transmembrane protein 117)
- Tmem210 (transmembrane protein 210)
- Tmprss5 (transmembrane protease, serine 5 (spinesin))
- Tnfrsf13c (tumor necrosis factor receptor superfamily, member 13c)
- Tnnt2 (troponin T2, cardiac)
- Vill (villin-like)
- Vsig8 (V-set and immunoglobulin domain containing 8)
- Wdr6 (WD repeat domain 6)
- Wt1 (WT1 transcription factor)

Study: GSE85126
